LJP008 HCC515 24H-UNC0638-10
Homo sapiens, Enrichr library LINCS L1000 Chem Pert

Set type: genes differentially expressed after treatment with a drug or compound
Resource: https://clue.io/

Up-regulated or higher (104):
- ATP2B1 (ATPase plasma membrane Ca2+ transporting 1)
- CYP51A1 (cytochrome P450 family 51 subfamily A member 1)
- MAP1LC3B (microtubule associated protein 1 light chain 3 beta)
- VAT1 (vesicle amine transport 1)
- TSPAN7 (tetraspanin 7)
- ATP6V0C (ATPase H+ transporting V0 subunit c)
- MAFB (MAF bZIP transcription factor B)
- NQO1 (NAD(P)H quinone dehydrogenase 1)
- SQSTM1 (sequestosome 1)
- CST3 (cystatin C)
- ANKRD28 (ankyrin repeat domain 28)
- PHLDA2 (pleckstrin homology like domain family A member 2)
- DDIT3 (DNA damage inducible transcript 3)
- PIR (pirin)
- NDRG1 (N-myc downstream regulated 1)
- RAB32 (RAB32, member RAS oncogene family)
- PTX3 (pentraxin 3)
- ATF3 (activating transcription factor 3)
- LAMP2 (lysosome associated membrane protein 2)
- PPP1R15A (protein phosphatase 1 regulatory subunit 15A)
- CST1 (cystatin SN)
- ICAM1 (intercellular adhesion molecule 1)
- ACBD3 (acyl-CoA binding domain containing 3)
- SGCE (sarcoglycan epsilon)
- PPP2R3C (protein phosphatase 2 regulatory subunit B''gamma)
- TUBB2A (tubulin beta 2A class IIa)
- CD55 (CD55 molecule (Cromer blood group))
- GNPDA1 (glucosamine-6-phosphate deaminase 1)
- SLC38A6 (solute carrier family 38 member 6)
- H1-0 (H1.0 linker histone)
- EMP1 (epithelial membrane protein 1)
- DNAJC6 (DnaJ heat shock protein family (Hsp40) member C6)
- HEXB (hexosaminidase subunit beta)
- CTSL (cathepsin L)
- GNS (glucosamine (N-acetyl)-6-sulfatase)
- ATP6V1C1 (ATPase H+ transporting V1 subunit C1)
- LMO3 (LIM domain only 3)
- TFPI (tissue factor pathway inhibitor)
- PLEKHB2 (pleckstrin homology domain containing B2)
- CAPN2 (calpain 2)
- SQOR (sulfide quinone oxidoreductase)
- F2R (coagulation factor II thrombin receptor)
- RNMT (RNA guanine-7 methyltransferase)
- PLIN2 (perilipin 2)
- NEU1 (neuraminidase 1)
- NPC1 (NPC intracellular cholesterol transporter 1)
- NEDD4L (NEDD4 like E3 ubiquitin protein ligase)
- TPP1 (tripeptidyl peptidase 1)
- SGMS1 (sphingomyelin synthase 1)
- ARL8B (ARF like GTPase 8B)
- KLF6 (KLF transcription factor 6)
- MIR22HG (MIR22 host gene)
- ABHD4 (abhydrolase domain containing 4, N-acyl phospholipase B)
- DPP4 (dipeptidyl peptidase 4)
- PDCD4 (programmed cell death 4)
- MVP (major vault protein)
- IDS (iduronate 2-sulfatase)
- CTSA (cathepsin A)
- HDAC9 (histone deacetylase 9)
- TMEM158 (transmembrane protein 158)
- UAP1L1 (UDP-N-acetylglucosamine pyrophosphorylase 1 like 1)
- GLRX (glutaredoxin)
- HMOX1 (heme oxygenase 1)
- DUSP10 (dual specificity phosphatase 10)
- DKK1 (dickkopf Wnt signaling pathway inhibitor 1)
- CTSD (cathepsin D)
- BTG1 (BTG anti-proliferation factor 1)
- HK1 (hexokinase 1)
- TM4SF1 (transmembrane 4 L six family member 1)
- MTSS1 (MTSS I-BAR domain containing 1)
- MAN1A1 (mannosidase alpha class 1A member 1)
- FOSL1 (FOS like 1, AP-1 transcription factor subunit)
- ITGB5 (integrin subunit beta 5)
- DAB2 (DAB adaptor protein 2)
- BTG3 (BTG anti-proliferation factor 3)
- AKR1C3 (aldo-keto reductase family 1 member C3)
- GABARAPL2 (GABA type A receptor associated protein like 2)
- LMNA (lamin A/C)
- CLGN (calmegin)
- GEM (GTP binding protein overexpressed in skeletal muscle)
- LY96 (lymphocyte antigen 96)
- CYP1B1 (cytochrome P450 family 1 subfamily B member 1)
- ARHGEF2 (Rho/Rac guanine nucleotide exchange factor 2)
- RRAGC (Ras related GTP binding C)
- CDKN1A (cyclin dependent kinase inhibitor 1A)
- HERPUD1 (homocysteine inducible ER protein with ubiquitin like domain 1)
- LHFPL2 (LHFPL tetraspan subfamily member 2)
- GPNMB (glycoprotein nmb)
- NUPR1 (nuclear protein 1, transcriptional regulator)
- GLUL (glutamate-ammonia ligase)
- GRN (granulin precursor)
- DUSP6 (dual specificity phosphatase 6)
- SFN (stratifin)
- GRB10 (growth factor receptor bound protein 10)
- TXNRD1 (thioredoxin reductase 1)
- NAMPT (nicotinamide phosphoribosyltransferase)
- FTH1 (ferritin heavy chain 1)
- CXCL8 (C-X-C motif chemokine ligand 8)
- GNAI1 (G protein subunit alpha i1)
- ENPP1 (ectonucleotide pyrophosphatase/phosphodiesterase 1)
- KYNU (kynureninase)
- VAMP8 (vesicle associated membrane protein 8)
- CTSB (cathepsin B)
- SDCBP (syndecan binding protein)

Down-regulated or lower (89):
SLN, ZWINT, WNT5A, FBN2, COL1A2, MCM5, CX3CR1, ALB, TNNC1, RARRES2, DLK1, PTP4A3, MYCBP, SLIRP, ADGRG2, SERPINA1, CCND3, TNS1, CCNB2, KRT5, COL3A1, GAS1, TNFSF10, CDC20, FGFR4,
CLU, CDH3, MGP, MYL1, TCN1, REG1A, PCNA, ENO3, ID3, RBP1, PHGDH, LTF, FABP5, MMP7, TOPBP1, PSAT1, NFIB, DCN, MPC2, LSM5, KRT17, KRT23, TAGLN, PCLAF, TOP2A,
BIRC5, KRT14, PSMG1, TACSTD2, IGFBP7, DDX3Y, CTPS1, TFAP2A, POLE2, ME2, KRT15, SHB, TRIB2, LGALS3BP, CCNA2, PPP1R1A, CD24, FGFR3, PBX1, RPS4Y1, CFI, SMC4, TCL1A, CSRP2, SLPI,
CSTA, CRYAB, OLFM4, ALDH1A1, EFS, EZH2, H4C3, TPM1, NME1, TSPYL5, PLAGL1, ADD3, TPM2, PXDN
